Organism: Homo sapiens
Source: CM4AI KOLF21J CRISPRi Gene Perturbation Atlas, Harmonizome

Up-regulated genes (268):
ALOX15, ZNF471, GSTM2, CFD, ZNF396, C11orf52, AMDHD1, TUB, EFCAB9, HJV, CERS3, MAPK11, C10orf67, CCL25, PNPLA1, PKD2L1, GBP6, SOX30, FAM186A, MYL10, SLC4A9, TMED4, HMGCR, ETNPPL, DCDC2B,
HYAL3, IL21R, RORC, CES4A, MDFIC2, C1QL2, HRH3, PYHIN1, TCHH, PLAAT3, PRTN3, SLC52A1, CMPK2, EIF4G2, KBTBD13, MVB12A, CD22, FGL2, UBA52, PDCL2, PCDHGB1, GLT1D1, C9orf152, PTX3, TMEM255A,
ARHGAP20, COX8C, MYO7A, SLC22A4, PCDHGB4, HPCAL4, MTRR, IGIP, INSL6, IL37, SLC26A4, ITGB7, ZBED6, STKLD1, GPR83, ATP6V0B, PECAM1, VPS37D, ZNF99, APOC2, ARHGAP40, CCN3, BTN2A1, IL36R, FGF8,
DEPDC4, ODAPH, ACSL6, GH2, GSDMA, SCRT2, DTWD2, POMC, SNX6, ABRAXAS1, THG1L, KIF4B, MCPH1, COLEC11, NPIPB8, TP53I3, EIF3F, AMN, ADAM33, NECAB2, TMEM38B, PLAC1, OR2T8, FAM3D, SPDYE11,
GPR26, TAS2R1, AKR7A2, GLB1L2, LACTBL1, FOXN4, ADAM29, PCDHAC2, DOK7, MAP1B, PABPC1L2A, PIR, RERG, CLEC14A, OR56B1, F12, INSRR, KLF4, XKRX, GYPB, DCTD, DEFB131B, STARD6, PIANP, RCAN2,
ATP5MGL, RAI2, BMP8B, PCDHGB5, BRD8, ITGB1BP1, CCL5, KANSL1L, KCNH4, CLCF1, OTP, CHRND, STRIT1, DENND6B, CNGB3, PDK3, BRDT, CCDC74B, PCMTD1, RAB3C, LCN10, HBA2, TPPP3, SECTM1, CLCNKB,
S100G, MARCHF11, TMEM216, RPSA, TPPP, COLEC10, MLIP, FAM90A26, CCR6, AIPL1, CD300A, CFAP141, SLC17A6, CBLN3, CYP1B1, CARNS1, TIGD2, UBE2T, ZDHHC11B, CYP4Z1, BTF3, PTGER3, CCDC121, NHLH1, UQCR11,
MAEL, IRF9, SH2D6, CCN6, B3GALT4, MCM6, TMEM45B, MBOAT4, CTBP2, SULT2B1, SF3B4, CHAD, RHCG, TAT, MLANA, OR52N2, SPON2, NPIPB7, SIAH3, GDPD3, CNTN5, ZNF25, DCST1, FAM131C, LDAH,
RHCE, NT5E, UTS2, OR52A5, ASCL5, GPR146, DMP1, NDUFS1, WDR7, FRMD4B, DRC3, REP15, RACK1, SPATA4, JAML, PLA2G5, TIGD3, SLC9A2, SLC1A1, CFAP74, SLC41A2, FNDC7, KLK12, TMEM182, RPS23,
SFRP5, ACVR1C, C1QL3, ILDR2, ARHGEF39, LRP2, RPL12, BCAS1, FBXO4, VSIG1, GCKR, UPK1B, ACTG2, TAGAP, NTRK2, TRPC7, PXT1, POLE2, CCNB3, HECTD3, CALY, RBM28, CPLX1, C17orf113, KLHDC1,
BMP3, RPS12, MIER2, HPCA, BAG6, UGT2B4, CXCR6, GPR37, MS4A4E, TMEM217, LRRC61, LCP1, ZSWIM5, ACKR4, UAP1L1, RLN1, CXCL2, HLX

Silenced gene: RBM10
